CPC008 HCC515 6H-ncgc00189393-02-10.0
Homo sapiens, Enrichr library LINCS L1000 Chem Pert

Set type: genes differentially expressed after treatment with a drug or compound
Resource: https://clue.io/

Up-regulated or higher (48):
- ANKRA2 (ankyrin repeat family A member 2)
- ANXA7 (annexin A7)
- ASPN (asporin)
- CHMP4A (charged multivesicular body protein 4A)
- CMAS (cytidine monophosphate N-acetylneuraminic acid synthetase)
- COPS7A (COP9 signalosome subunit 7A)
- DENND2D (DENN domain containing 2D)
- DNMT1 (DNA methyltransferase 1)
- ETS1 (ETS proto-oncogene 1, transcription factor)
- FKBP1A (FKBP prolyl isomerase 1A)
- HUS1 (HUS1 checkpoint clamp component)
- IDUA (alpha-L-iduronidase)
- IGF1R (insulin like growth factor 1 receptor)
- INO80B (INO80 complex subunit B)
- ITCH (itchy E3 ubiquitin protein ligase)
- KLHL35 (kelch like family member 35)
- LHCGR (luteinizing hormone/choriogonadotropin receptor)
- LSM12 (LSM12 homolog)
- MLEC (malectin)
- NPEPL1 (aminopeptidase like 1)
- NPHP4 (nephrocystin 4)
- NR0B1 (nuclear receptor subfamily 0 group B member 1)
- NR0B2 (nuclear receptor subfamily 0 group B member 2)
- NR3C1 (nuclear receptor subfamily 3 group C member 1)
- PKLR (pyruvate kinase L/R)
- PLXNA1 (plexin A1)
- PPP1R14B (protein phosphatase 1 regulatory inhibitor subunit 14B)
- PPP2R5B (protein phosphatase 2 regulatory subunit B'beta)
- PRX (periaxin)
- PSORS1C2 (psoriasis susceptibility 1 candidate 2)
- RAB11B (RAB11B, member RAS oncogene family)
- RPA1 (replication protein A1)
- RPL18 (ribosomal protein L18)
- RREB1 (ras responsive element binding protein 1)
- SERPINB13 (serpin family B member 13)
- SIGLEC8 (sialic acid binding Ig like lectin 8)
- SLC29A1 (solute carrier family 29 member 1 (Augustine blood group))
- SLC3A2 (solute carrier family 3 member 2)
- SPICE1 (spindle and centriole associated protein 1)
- TJAP1 (tight junction associated protein 1)
- TLE4 (TLE family member 4, transcriptional corepressor)
- USP22 (ubiquitin specific peptidase 22)
- ZNF768 (zinc finger protein 768)
- ZNF787 (zinc finger protein 787)
- ZNF79 (zinc finger protein 79)
- ZNHIT3 (zinc finger HIT-type containing 3)
- ZNHIT6 (zinc finger HIT-type containing 6)
- ZWILCH (zwilch kinetochore protein)

Down-regulated or lower (33):
- B3GALT1 (beta-1,3-galactosyltransferase 1)
- C6orf62 (chromosome 6 open reading frame 62)
- SIRAL2 (SIR2 antiphage like 2)
- ANXA11 (annexin A11)
- EIF4B (eukaryotic translation initiation factor 4B)
- BCAT2 (branched chain amino acid transaminase 2)
- C2 (complement C2)
- GYG2 (glycogenin 2)
- CLTB (clathrin light chain B)
- CPS1 (carbamoyl-phosphate synthase 1)
- GPATCH8 (G-patch domain containing 8)
- ARMCX6 (armadillo repeat containing X-linked 6)
- ADGRB3 (adhesion G protein-coupled receptor B3)
- CEP43 (centrosomal protein 43)
- NT5DC2 (5'-nucleotidase domain containing 2)
- ATF7IP (activating transcription factor 7 interacting protein)
- CACNB1 (calcium voltage-gated channel auxiliary subunit beta 1)
- ATF4 (activating transcription factor 4)
- ZBTB35 (zinc finger and BTB domain containing 35)
- FBXO38 (F-box protein 38)
- ARID4A (AT-rich interaction domain 4A)
- BABAM2 (BRISC and BRCA1 A complex member 2)
- AAK1 (AP2 associated kinase 1)
- FKBP4 (FKBP prolyl isomerase 4)
- DHRS12 (dehydrogenase/reductase 12)
- CDC14B (cell division cycle 14B)
- GTF2E2 (general transcription factor IIE subunit 2)
- HRH3 (histamine receptor H3)
- ATP2A3 (ATPase sarcoplasmic/endoplasmic reticulum Ca2+ transporting 3)
- DNAH3 (dynein axonemal heavy chain 3)
- LAMP5 (lysosome associated membrane protein 5)
- ENPP1 (ectonucleotide pyrophosphatase/phosphodiesterase 1)
- IGF2R (insulin like growth factor 2 receptor)
